Organism: Homo sapiens
Source: Enrichr library RummaGEO DrugPerturbations 2025 (part 1 of 2)
Set type: genes differentially expressed after treatment with a drug or compound
Resource: https://rummageo.com/

Up-regulated or higher (1468):
UCP2, KIF13B, RFXANK, SNX9, POLR2G, CHMP4B, NR4A2, PDXDC1, GPAT4, CNIH3, STK4, ABCB9, RRAGD, CD99L2, RHOQ, EGLN2, ALKBH6, STX3, SLC35B2, EPG5, SLC2A12, DUSP3, CPNE2, ELAPOR1, ZFP36,
SELENOH, CFAP418, ZNF212, KAZALD1, LGALS9C, SPRYD4, SGSM2, ZNF766, MED29, NEU4, QPCTL, PSMB8, P2RX1, MAP3K3, MXRA8, KEAP1, RETREG2, TPBG, PLEKHA4, PLA1A, SLC17A5, CMTM3, SNX12, CDIPT, C13orf46,
TMEM39A, PHLDA3, PLEKHF1, IFI30, GSTZ1, THEMIS2, FRAT1, RNF145, LTBR, MBTPS1, SERINC1, MAX, STYXL1, PLD2, SPAG9, PLAAT4, ZNF320, SLC10A3, SLC27A5, SEMA5B, SF3B5, TMCC3, CA12, SOX13, TRIM38,
SYVN1, ANXA9, TTBK2, MVB12A, AMFR, TNNT1, SUPT6H, ABTB1, IGFBP2, MYLIP, HOXB3, CEACAM1, CRYGN, EIF2AK3, DDR1, TRPM7, WDR83OS, TNIP1, UBR4, GTF2IRD1, GRM2, ZNF385A, SLC66A1, APOC3, BSDC1,
RASD1, PCP4L1, MTURN, TMEM35B, IGDCC4, RNF185, MTMR11, NAT9, WASHC5, PDK3, HSD17B14, HTR7, CLEC3B, ADCY6, SIRT2, CD63, GPX4, INPP5K, TAPBPL, SNUPN, DOK1, TLE2, UBE2H, RNF123, YIPF1,
ILRUN, ZCWPW2, SETD7, NRARP, NTRK2, PSKH1, SCGB1D1, ENOX2, KBTBD4, GPR137B, PRKD2, RARG, SEC24C, PSENEN, JADE2, SERPINI1, DHRS9, TANC1, FRMD8, PEF1, KCNN4, CHST15, RGS12, B2M, INPP5F,
TP53BP1, IRF2BPL, CABLES1, NUPR1, TP53INP1, MRPS21, BCL7A, SMIM29, DEDD, NEURL2, MED12, UBXN6, GNS, FAM171B, PIGV, RING1, IER2, GMPR2, SDCBP, MVK, CDIP1, SARAF, RGS16, FKBP8, BSCL2,
ECH1, PHF1, KATNIP, CREB5, PBXIP1, COX7A2L, CXCL2, RNF44, CST3, ATG2A, HERPUD1, DSTYK, NDUFAF3, SLC39A11, TMEM63A, ITPRIPL2, LRP6, EXD3, LDLR, RPRM, BACC1, LAMP1, CTDSP2, MFSD1, PPFIA3,
SLC26A1, PRUNE2, SLC29A4, YPEL3, ANKRD34A, NRSN2, FOXA2, TRIM45, DVL3, C16orf54, SUMF2, ATP6V0D2, MAGI1, NR4A1, TCF25, KLF11, TPRG1L, MAGED4, PAPSS2, ZNF10, DUSP5, PLA2G4C, IFI35, TMC6, DAPK2,
PCSK9, CERT1, ZKSCAN1, GM2A, SHISA4, VIPR2, ARPC1B, LZTS3, DEF8, USP54, RAB22A, NRG4, SLC40A1, TXNDC15, RNASEH2A, NAB2, ZNF217, PDE6D, SRGAP1, RAB5C, AGAP1, AK1, TBL2, HLA-B, CCDC17,
TMEM140, ZSWIM8, LTK, PGPEP1, INPP5B, MATN2, TAMALIN, AGTRAP, CELSR3, ARHGEF3, TMEM87A, PRR13, AKR1A1, PTGDS, IFNGR1, TTC23, TMED9, ULK1, TAF6L, ABHD2, LINGO1, SPHK1, NUDT14, CDRT4, HSPB1,
LYPLA2, VGLL4, MAFF, FDPS, SULT1C4, SRRM3, PAQR7, MINDY3, IP6K1, KDSR, TLE1, UROD, VDAC2, SNX29, ADAM17, LRRC51, CCDC154, CIC, CSNK1G2, EEIG1, KIAA1549, PDP2, CYBRD1, SCPEP1, PCYOX1,
TRAFD1, BRD3, UNC13A, GRAMD4, TRIM50, IDI1, COPG1, PIP5K1C, HSDL1, NUMB, ADAMTS13, WDR6, ELFN1, OLFM1, CILP, AKT1S1, SLC16A13, PLEKHG1, NGRN, MTHFSD, TM9SF4, HEY1, COPE, TM9SF1, TMEM192,
SERINC3, YIPF3, PANK4, SCN1A, ERP29, TBC1D22A, SWT1, VPS26C, CLIP2, C1orf56, ARFIP2, LTAP1, B4GALT5, SLC2A11, ADM2, JMY, CYB5R1, TMEM101, MMP17, PLD3, MPP3, NEO1, HEXA, ABHD6, AFF2,
HMGXB3, BCL11B, WDR45, TMED10, HMOX1, SV2A, RITA1, TMEM125, RFX5, VAC14, TARS2, TACC2, IGSF3, SYNGR1, SEMA6C, SPIRE2, ZDHHC18, OPHN1, DGCR6L, TLCD2, RALGAPA2, PXK, DPCD, KHNYN, GRIN2B,
UBALD2, ZER1, PROSER3, IRS2, GARRE1, NAGPA, PTPRH, RASA4, CNOT10, LZTS2, CTDP1, PHACTR4, ERN1, RNF187, CCKAR, TRMT2A, RIMS3, TPT1, ACD, EGFL7, CNOT12, SLC39A13, PLEKHM3, BTBD19, AKR1B10,
URI1, SYT14, ARL8A, PRRG1, SNX30, FAT1, CYP20A1, HECTD4, WBP2, TNFAIP8L2-SCNM1, PNCK, CNNM4, STK16, DSCAM, NBEA, ERCC5, WLS, PHF21A, GMPPA, PLCD1, DCTN1, TMEM260, CSRP1, TMEM258, NAPSA,
MAST3, CSTB, ZBTB47, HOXB4, NAGLU, ETF1, HES6, PYGO2, CMIP, TLR6, GRIA1, SIPA1L3, RPS27, TPD52L1, NMRAL1, CARD9, WASHC2A, LRG1, FYN, OPTN, HMBOX1, EFHD1, GALK2, HOOK2, HLA-C,
HDAC9, CCDC160, CDK20, MMP24OS, AZIN2, FBXL13, FAM43A, SH3PXD2A, ATP1A4, HRC, GTPBP2, IGIP, CRIP2, CUTA, FOXO3, GPR108, RHBDD2, SLC39A7, NDST3, CELSR2, GUCD1, VPS39, TFPT, IQSEC2, PTGS2,
FREM1, GALNS, MARCHF3, ENSA, LPIN1, FBXO38, C1QL4, ZDHHC5, ARSD, BTN3A1, STARD3, ITM2C, LGR6, THEM5, YIPF2, SEL1L3, SLC44A3, SZT2, ZNF488, PLEKHM2, NFE2L1, PROC, IFT70A, TP53INP2, RNFT1,
AGBL5, ARAP1, RAB26, PPM1M, PIK3R2, NFKBIB, FGFBP2, SIRPB2, AMBRA1, DHCR7, MPV17, ZFAND2B, FAM53C, HDAC5, EEF1AKMT3, AP4M1, SLC2A3, MAP3K11, PWWP2B, PI4K2A, CDH5, FYCO1, INSIG1, TSC22D1, ABCC5,
ITGB6, GPNMB, AGAP2, HSF1, WDR81, ATP6V0B, PARP10, ATOSB, BLOC1S4, SH3BGRL3, DYNLRB1, TRAF7, BCR, RABAC1, KIAA1217, NTN1, APOD, COMMD5, JSRP1, SERF2, SCAMP2, C1S, TGFBR3, M6PR, PNRC1,
TOP3B, LDB2, LRP10, LMBR1L, ATP6V0D1, GET3, PNKD, RABGAP1, GPR158, HTRA2, AMT, BRD3OS, BIK, MIOX, OAZ2, CHCHD5, NIT1, INO80B, B4GAT1, MOAP1, TCN2, SEMA4C, STIMATE, PSMF1, GPATCH3,
TIMM10B, B3GNT9, FNDC5, BCL6, CDH24, ORAI1, MOB2, SLC66A2, MYRF, GPR107, CCDC106, DNASE2, FNDC11, TNFRSF14, SLC38A9, SNTA1, SCAMP3, SOWAHC, MYO1E, TENT5C, TSC22D4, MARK4, PHTF1, GNAI2, ZMYND8,
OSGIN1, RNF13, SLC30A7, FIZ1, SLC8B1, CTNS, KLF3, SELPLG, NFAT5, ATG4B, AXIN1, PLEKHG4, SNRPN, MPPE1, CCSER2, BCAS3, HBP1, PTOV1, MAGED1, TMEM151B, CACFD1, ZNF875, TEKT4, MKRN1, PPM1K,
GOLGA8B, RAB29, BTBD9, DTX2, SDF2, SPRY2, SLC26A6, TXNDC11, TRIM21, PLXNB2, YJU2B, RNF215, MAFG, EPB41, DHRS7, BCAR3, TSHZ2, NECAP2, WBP1L, UBE2L6, PKMYT1, DNM1, CRAMP1, PATL1, TICAM1,
LIPG, CST7, TMBIM1, GARIN1A, GPR37, HPS4, RGS6, PRAF2, SAT2, CD276, CNPY4, ZSCAN18, PLCG1, TSPAN5, C1D, NLRP4, IL1R1, ASXL3, PLXNC1, PABPC1L, TBC1D10A, PTPRE, B3GAT3, TCP11L2, GNPDA1,
DDIT4L, STMN3, CUL7, ANAPC16, ITGA2, CYTH2, TRIB3, C9orf72, EXTL3, MED31, UBE2Z, C8B, TREX1, RNF11, ATXN1L, FNDC4, SYNE4, BTN2A1, TMEM184B, OSBPL10, PLA2G15, DHX40, ELF3, IFIT2, TRAPPC6A,
ULK3, DAZAP2, DERL3, PIGP, TNFRSF21, CCNG2, ENTREP3, PDPR, MORN4, ARFGAP1, MED9, MLC1, HFE, RUSF1, ZBTB7B, PI4KB, HERC5, RNASEK, CHST12, ZBTB4, SELENBP1, NUMA1, NDP, APOC1, SLC38A1,
MTX1, CETN2, NFATC4, SPOCK2, HSPBAP1, TRIM2, BDH2, SAMD4B, GTF3C1, NHLRC3, MGLL, DERL1, SLC36A1, ACOT4, METAP1, CIB2, ANXA7, HPS1, ATP6V1F, AURKAIP1, ZBED1, YIPF4, PCED1A, TBC1D4, TMEM115,
THRA, STAT2, ZNF526, KAT6B, CYFIP1, SLC48A1, DEPTOR, SLC6A15, SCD, CBR1, UBC, NEK9, ZNF646, GSTT2B, WIPI1, TRIM73, SLC9A9, HMGCR, TRANK1, DNAJB12, UPK1A, DHRSX, APH1A, PTK7, DNAJB1,
STK10, FABP3, AGPAT2, ZNF774, MGAT4B, TMEM59, ZNF707, DNALI1, STX17, MMP11, COL9A2, BAZ2A, SORT1, ATP6AP1, SCAMP4, TBC1D20, VPS18, NPC1, HINFP, SELENOS, SLC33A1, DNAJB2, PTX4, DPYSL2, RIPOR1,
RGS14, CHPF2, FZD9, SNX33, AP5S1, NLGN2, SUPT5H, SPNS1, DLEC1, TMEM51, CCDC163, WIPI2, MARCHF9, IL17RC, PELO, KCP, OSER1, MMP12, TANGO2, OR52E4, TIPARP, MAF1, SLC25A42, RNF113A, FADS2,
RAB33A, CNRIP1, ICAM3, ARHGEF25, PIGT, SPAG4, BRIP1, MAGED2, RERE, ATG9A, NCKAP5L, SQSTM1, PPP1R3F, IL17B, CTSD, CNNM3, COL23A1, AP5Z1, GPR155, SUMF1, CLDN12, ATP9A, NOP10, ARID5A, CTSA,
AGXT, FOXD1, LRRC20, SMUG1, PGAP3, PLEKHH3, UBAC2, PLCH2, NR1D1, PRX, ATF7, CDK9, NR1H2, NBDY, ACSF2, HOMEZ, C6orf47, SLC35H1, ARMCX3, EFEMP2, PODN, SLC38A7, PLPP3, EMID1, FLCN,
SLC50A1, EDEM2, NOP53, MYL5, NUMBL, PEX6, ZDHHC7, ATF6B, CASTOR1, DNAJB9, TMEM141, HOMER3, YIPF5, IDUA, ETNK2, TTLL1, STARD10, SERPINF1, TMSB10, MCOLN3, RELB, GABARAPL1, LRRC23, NECAB3, CHST11,
BHLHE40, ATF4, COX14, CDK5, MAP3K9, ZRANB1, LAMTOR4, NPAS2, MINK1, ZNF2, PDXK, ORAI3, BAG6, MAST2, FEZF1, UBA7, OIT3, CD81, RGS9BP, RSPH3, CCDC142, IKBKE, SERINC5, TPD52L2, KCTD21,
PFKFB2, ZBTB38, HIP1, PRDX5, SLPI, KLC4, ENDOV, CREBRF, PNPLA3, UGCG, ATP6V1E1, SLC12A6, TNFRSF1B, GPRC5C, PGAP6, GRIPAP1, STRIP1, LRRC8A, BST2, MAP1LC3A, LYSET, FGF23, COASY, ATP6V0E1, NUCB1,
ACKR3, DNMT3A, GFAP, GORASP2, MAN2B1, SORCS1, SUSD6, TSPYL2, SLC35E2B, CDR2L, KANSL1L, PCDHGB1, FBXO10, ZNF691, ECE1, NSUN4, RNASEL, KLHDC7A, ERG28, ANKS3, SLC15A3, PINK1, MOB3A, GAA, ZNF513,
RGL2, ENTPD4, SNRK, TMEM60, SHROOM3, FGF20, KIAA0513, DOCK4, SCRN2, LPIN3, HCN3, CDK19, FBXO34, DBNL, PLEKHH2, FAM171A2, OCEL1, BTN3A3, PDIA5, STK32A, FOSB, STX5, LGALS3BP, STING1, AK5,
NOTCH4, H3-4, TAPBP, NPIPB2, LRRC75B, WDR13, DUSP10, ZMAT3, ARRDC2, SND1, NME4, COPZ2, TNS2, CADM3, HSD11B1L, ERFL, VEGFB, CLN8, TMEM200A, ATP6AP2, MAN1B1, SREBF1, CACNB1, CLDN15, SLC9A8,
ARSA, INPP5A, GAB2, ITPRIP, EFNA4, ZFYVE1, TOMM7, VPS53, PSEN1, JUND, PRPH2, MC5R, TBCEL, HSF4, PCDHB7, LYG2, KLF4, RDH10, MANBA, HIP1R, GRID2, TBC1D13, IP6K2, SNAPIN, NPIPA8,
ICAM5, SMAD9, RAB1B, PIGG, CHPF, GID4, ZFTRAF1, SEC22A, SLITRK6, TXLNA, TYRO3, IFT70B, ZNF497, PPARA, C5AR1, KIAA0319L, VAT1, P2RX4, LBHD1, LRIG3, B4GALT7, AMDHD2, TMEM127, TMEM39B, RAB11FIP4,
FOXO4, TBC1D17, TMEM248, SP100, NFKB2, SAMM50, TAB3, TMEM214, SFXN3, FICD, GRAMD1A, TECR, YPEL2, ABHD4, TMEM208, C19orf44, ZFYVE27, HLA-DQA1, ASB7, LHPP, CHMP1B, MINDY1, SLC22A23, RNF19B, RETREG3,
TGOLN2, DRD1, IQCE, NMNAT1, CTSK, TRPV1, PDCD4, FCGRT, SPSB1, GLMP, MANSC1, GNB5, PNMA2, PRUNE1, TPST1, NLK, SPPL3, ZNF584, STAT6, APOL3, MMP15, SNX8, RECQL5, PTPRU, EMC10,
KDELR3, GMPPB, NDUFA13, ANAPC2, MXI1, U2AF1L4, FKBP2, NATD1, DENND1A, CLCN7, MFAP2, IZUMO4, TMEM234, VLDLR, FBXL20, RAG1, MOGS, ZFPM2, ZFYVE26, VSX1, ARHGAP25, TARBP2, PCDHGA10, ATG13, ST3GAL1,
C11orf96, WDR24, HLA-A, CES2, KBTBD12, GMPR, BEX2, GPR153, ECM1, VANGL2, NBPF15, TMUB2, MTHFR, PDE8A, POM121C, COMMD7, BCL2L13, NAGK, AARS1, USP11, CORO1B, GNAS, LBX2, RBPMS2, MRI1,
BCL2L11, AP1S1, PAQR6, MUSK, BAX, TSTD1, HS1BP3, YPEL5, TMEM254, S1PR1, S1PR2, DCAF6, CABP5, CDKN1B, SEC61A1, CRTC3, DUSP14, FOXL1, MID1IP1, PRXL2A, CLIP3, PLEKHB2, KCNH8, PHLDB3, AVPI1,
EVA1B, GPANK1, INPPL1, CRYAB, TAS1R3, BUB1B-PAK6, SKIC2, WBP1, SLC2A10, DHX32, MAU2, SOX9, IFNGR2, ORMDL3, MIMS2, HDHD3, MBD5, TECPR2, ZNF608, RPS28, RXRB, GABRG1, TRIM56, RAB31, PTGES2,
ING4, WDTC1, STXBP1, GNL1, ZNF318, BEST1, CEMIP, GALNT11, RAB7A, NCSTN, HIVEP2, ZCCHC24, TOM1, SHFL, UNC50, ATP6V0A1, ARHGAP12, UBXN1, ARID5B, RRAS, ZNF671, LARP6, RRAGC, PODNL1, FBXO31,
BLOC1S3, DTX3, PEDS1, CALCOCO1, NBR1, CCDC200, IL18R1, MRPL43, TCF20, POLD4, ATP6V1C1, GTF2IRD2B, BET1L, THTPA, PCDHGA2, ZSCAN30, TBC1D25, CD28, PIK3IP1, DNAJC16, TPRA1, TMEM54, MEF2D, VRK3, TCEAL6,
ZSWIM3, LGMN, TBX3, SLC35C1, RIBC1, DUSP16, OST4, ZNF395, EXOC4, STAT5A, RORA, DHDDS, IGSF1, ZNF687, SYNM, ZNF516, CYB561, ARHGEF11, FNIP2, PSPN, LTBP4, ATP13A1, CTDSP1, SGSM3, ADGRG1,
CRTC2, RCN3, ZNF470-DT, WDR37, SPON1, RNF5, PDCL, SLC35E1, PIGQ, EPOR, OBSCN, IGSF10, KIFC2, CHD6, GOLGA3, ANKZF1, FGFR1, APOL1, ZBTB22, TCTA, BPIFB2, LMTK2, CERCAM, IGBP1, CASP8,
DNAJC5, KRT3, KXD1, MAP4K2, PLBD2, RCAN2, RNF157, OLFML2A, WDR48, LLGL1, UAP1L1, KLHL21, PLEKHM1, CNPY3, AGPAT4, GHDC, GPAT2, MBD6, WASHC2C, BBC3, ZNFX1, ZCWPW1, TLR1, TBC1D19, GALNT15,
CC2D2A, GRINA, ZSWIM4, FGF10, MARVELD1, TMEM63B, GABARAP, OTUD1, KDM6B, LYSMD1, SYNRG, GPR37L1, MOSPD2, ZBTB48, FAM234A, CTSF, ZNF396, PIP4P1, ARAP2, DOLK, PRMT2IP, SH3BP5L, DKK2, TMEM150A, SPATA31H1,
GOLGA2, AKT2, ICAM1, PPP2R5B, KLHDC3, ARMCX6, SCYL1, FOXN3, FAM50A, TK2, GRN, DTNB, GDF11, SPATA2L, ISG20, ARHGAP24, ITIH1, RNF223, CTSL, MGST3, TMEM219, ACY1, RTP4, GCC2, IGF2R,
ARL4D, CLN3, CCS, SMCR8, ANXA11, ENTPD6, MNT, SPIRE1, CD70, ZNF740, YBEY, CRYBB1, SLC35A2, NRCAM, SFTPA2, TOX4, SMIM10L2B, PLPP5, FLRT3, TBC1D9B, CLCNKA, KREMEN1, DRC9, COPA, OSBPL2,
TSC22D3, MEIS3, NPC2, CHORDC1, SLC38A10, DUSP4, GJB3, GNPTG, ATG16L2, ETV6, MRAP2, BCKDHA, ADIPOR1, RASSF10, ADCY9, FIS1, GBA1, PPIC, MAPK3, N4BP1, BTN3A2, KIF3C, SWI5, APOBEC3G, SLC38A12,
OTUD5, FUOM, ABR, PMP22, NSMF, PARP14, RPP25, UBXN11, DPM2, IFIT3, IFI27L1, ORAI2, KLHL24, TANC2, SPRY1, SLC27A1, NPIPA2, OVCA2

Down-regulated or lower (1780):
LANCL1, ABCD3, VIM, TWF1, CTR9, LSM14A, ZNF121, NME1, C1GALT1, PGAM5, OIP5, RPL26, CTCF, SULF2, AASDHPPT, CEP63, QTMAN, COX11, PNO1, SEPTIN2, TNRC6A, CASP8AP2, CEP135, PCNP, USP15,
LDHA, AGFG1, DEK, UBE2N, RPL22, ZNF286A, RPSA, ASPM, CASC3, PPP2R5E, NCOA4, LYAR, DCTPP1, GNB1, ATP5F1A, NUP58, PPP2R1B, MYL12B, WDR36, DNAJA1, S100A10, CENPV, PRPF4, EIF3M, HCCS,
HMGN1, POLR1G, CCNI, CCSAP, SLC46A3, CDCA2, ILK, H3-3B, CLNS1A, B3GALNT2, MTREX, PDCD5, TPM3, KNTC1, GCSAML, GNG10, PSMC1, HOOK3, ANKRD26, NUSAP1, CETN3, C5orf46, UBE2A, SGPP2, ATPSCKMT,
CLPTM1L, HDIP1, MTMR2, TMEM201, CYB5R4, TACC1, HGH1, SOCS4, HNRNPA2B1, ZNF207, NOL6, ZBED11, ZNF117, CGGBP1, CMPK1, TEX30, PTGES3, PSMD1, MICAL3, NUP35, ECT2, GABPB1, NCBP1, NOPCHAP1, CACYBP,
NECAB1, SCCPDH, TMEM65, GART, NMT2, EIF5B, SNRPE, TRAF3IP3, ZNF595, MAPK9, CD320, OGFOD1, NTF3, NUDT15, IMP4, MRPS27, ZUP1, ANAPC1, UBA5, SRSF6, TMCO6, TPX2, MRTO4, DIP2B, GTF2I,
BMPER, CDC7, RUNX3, CKAP2, CBX3, CEBPZ, TOMM5, TRIM33, NDUFS1, PPP1R14B, VPS35, NAA10, MRPL13, CEP120, TEAD4, ZNF92, CENPF, SAP30, OR2V2, ANAPC7, CCP110, CBX5, PKN2, BICC1, PAXBP1

Set: GSE111247 2 V 7 TEMOZOLOMIDE HUMAN
Study: GSE111247
